AMIGO2
Homo sapiens, Harmonizome dataset LINCS L1000 CMAP CRISPR Knockout Consensus Signatures

adhesion molecule with Ig-like domain 2.  (NCBI Entrez Gene Database, 347902)

Link: https://ncbi.nlm.nih.gov/gene/347902
Set type: gene perturbation
Association: gene-gene associations by differential expression of gene A following perturbation of gene B
Measurement: gene expression by L1000 assay

Increased expression (250):
TACSTD2, LSM5, TM4SF1, PLAAT3, SSBP2, SPINT2, ADO, GALNT3, DNAJA3, HTRA1, SPINK1, AMIGO2, RNF128, IPO13, BICC1, TFRC, KRT19, VAMP8, CA2, XIC, TPD52L1, GPRC5A, HK2, CTSH, HSPA1A,
ANXA3, AMDHD2, LGALS4, RHOD, THBS2, RPS27L, RAP2A, MYO6, SULT1C2, CD55, COMP, DDX21, TSPAN8, ANXA4, CKS2, H2AC6, PLK2, AHR, AKR1C3, TESC, CEACAM6, S100P, PDZK1IP1, AREG, THBS1,
MET, TGFBI, CST6, EGR2, GLS, CRYZ, CRISP3, SFRP4, ITGBL1, ADIRF, MYO1B, STC2, VTCN1, BHLHE41, MALL, SERPINB5, NEAT1, PTPRE, RBM47, PPL, E2F2, TGFA, TM4SF4, NELL1, RFTN1,
TFF2, RIPK4, CDKN1A, KRT7, FOLR1, PLS3, TIGAR, CSTA, CCN2, EPCAM, PRSS3, CYP1B1, CXCL14, SLC25A46, ALB, GATA6, MDFIC, CTSZ, KRT17, FZD6, SLC30A1, DYNLL1, TXNDC9, CTSE, CAPZA2,
MAPK6, ARHGAP29, CEMIP, PKP2, SGK1, PLOD2, COPS2, FIS1, KRT8, UBE2E1, DTX4, NFKBIE, LY96, BIK, SPRR3, FHL2, EPS8, MORC4, RAB29, S100A10, PFDN4, EPHA2, SH3YL1, MARCHF5, RAB25,
CCNC, LGALS3, PPARG, CRYAB, ATP6V1A, CRYBG1, CLTB, MIR22HG, PLS1, KLK10, PERP, PAWR, CMPK1, PHLDA1, CHP1, ZMAT3, CYB5A, PCLAF, KRT16, BBOX1, F2RL1, GSPT2, REG1A, LXN, MCUB,
ANXA1, DUSP5, WWC1, FLRT3, CORO1C, TNFRSF12A, LAMC2, SERPINB1, DSG2, SPINT1, PDCD10, LTBP2, AMOTL2, F5, SOX9, COL10A1, AGRN, FN1, PLXNC1, TMEM165, COX5A, DUOX2, MSLN, DYNLT1, DAPK1,
UCHL3, CLIC5, ZDHHC6, KCTD12, TPM4, GLRX3, SEC23A, MRPS33, SLC31A2, FST, MICAL2, CCNG2, WTAP, LYN, CHI3L1, PPP1R3C, EIF5, ODC1, PPCS, BCAT2, OGFRL1, PKM, BEX4, PDGFC, FBP1,
SERPINE2, PCNA, HSPH1, COL14A1, PRRG1, G0S2, PITX1, BTBD1, PMEPA1, GREM1, FGD6, DOK5, VEGFC, RGS13, TIMM8B, ACAA1, RCN2, KRT23, SLC6A14, DOCK9, ANXA10, TIPARP, LRRC1, CRIP2, TOB1,
JPT1, ANXA5, MTCL1, ELF3, BLNK, NUP58, CDH6, SLPI, FARP1, PDXK, CTSV, ATP6V0E1, TAGLN, PPP2R3A, JAG1, S100A2, GHITM, CSTB, PLAU, KCNK1, SWAP70, HSBP1, STX7, HES1, SNX3

Decreased expression (249):
BCHE, RPS4Y1, HSPB1, DLK1, TUBB2A, IKZF1, CLU, NEFH, GPM6B, NID1, SELENOP, OLFM1, GPM6A, USP18, CHKB, MAGEA3, SORBS1, SPARCL1, PRUNE2, PTPRZ1, GNA11, HS2ST1, SLC26A2, PIP, CPM,
SPARC, PLA2G2A, FAR2, TGFBR3, IFITM1, STK10, MSX1, CCL5, CNR1, TXNIP, ANXA6, ZIC1, ADI1, PRPF8, TUBB2B, NCAM1, RTN1, GLUL, CD8A, KCND3, RNF167, HMGN5, CCL4, BPHL, NES,
PLP1, RAPSN, ARRB2, TMSB15A, CD99, RFC2, PDZD2, TMEM158, CCNF, SYNGR3, MMP10, NCOA1, IFITM3, PCP4, LCP2, TDO2, SMARCD2, MAGEA12, GZMA, KDM5D, MAN1C1, FUS, ERAP2, PCSK1, DMD,
MBOAT7, ARHGEF40, CHGB, CYP3A4, TMEM100, IL6R, COL4A5, IFI44L, GNAS, TLE5, COCH, SEMA4C, GNG4, PDE2A, ITK, IL2RB, SYT1, PSMD3, SNAP25, TAPBP, NLGN4X, KLRK1, DIXDC1, PRAME, FAM107A,
ADGRA3, INSM1, PITPNC1, HCLS1, AGTR1, PSRC1, FAXDC2, PENK, CDO1, NUCKS1, RNF144A, TPX2, GNAL, HOXB2, FXYD6, GAS2, PIN1, TSPAN7, ROBO1, ZNF266, TIMP4, C8orf33, MEN1, PTPRN2, DNAJC12,
TSPAN12, CBS, HERC5, CDC20, KMT2A, BRD4, B4GALT5, BTN3A1, RPS5, LCK, NEFM, R3HDM2, CACNA1A, GRIA2, PRMT1, COLEC12, KLHDC10, CES1, PRF1, COG7, PRDX2, STON1, PSAT1, HUWE1, ELP5,
USP7, CS, RCAN1, CLSTN1, ADARB1, XAF1, HEY1, GZMH, SPATS2, CAV1, AQP3, SRGAP3, FASN, CTH, SLAMF7, HMG20B, S100B, PRR5, EIF1AY, C1orf115, ZKSCAN1, SLC6A8, SRD5A1, DCAF16, COPA,
USP11, AQP9, DENND2B, TMEM255A, QPRT, ST7, PDE4D, BTN3A3, CD14, VPS45, PLD3, MCOLN1, HSP90B2P, LRRN3, CLIC2, SKAP1, MARS1, ST6GAL1, BCL11A, PIK3R1, ACACA, DEGS1, F12, PCK1, ADH1B,
PTCH1, CHRDL1, SLC22A4, LTF, DDX3Y, MT1X, PRSS21, ALOX5AP, SNX10, AKR1B1, GPC3, LYVE1, MICAL3, SCGB1A1, SPRED2, IFITM2, KIF5C, HIP1, ADAR, ELMO1, ACADVL, LINC00623, MAP2K6, SDC3, BIRC5,
TCTA, NDRG3, KCNN2, NBAS, COL6A1, REEP1, IQGAP2, EHMT2, CPSF1, APOD, RAB13, KLRB1, CXCL1, UBE2S, PRPF19, DHTKD1, PIR, DDHD2, EPHX2, TMEM35A, NKX3-1, WLS, A2M, GANAB
